Organism: Homo sapiens
Source: Harmonizome dataset LINCS L1000 CMAP Signatures of Differentially Expressed Genes for Small Molecules
Set type: small molecule perturbation
Association: gene-small molecule associations by differential expression of gene following small molecule perturbation
Measurement: gene expression by L1000 assay

Increased expression (36):
1060P11.3, AKAP12, ALDH1A2, ANXA3, CD81, CDA, CXCL8, DDX3Y, DUSP6, EIF1AY, ELOVL5, FABP4, GAL, GLRX, GREM1, IER3, ITGB5, ITPR3, KDM5D, KRT18, LIF, MAB21L2, MAP1B, NAMPT, NETO2,
PHLDA1, PHLDA2, PLAU, SEL1L3, SLC20A1, SOX4, SRGN, TFAP2B, TFF1, TGM2, TUBB6

Decreased expression (54):
SLC2A10, ETS1, EGFR, AKR1C3, CD24, DUSP22, NFE2L2, CPB1, AKR1C1, TF, GSTA1, XIST, KRT5, KLK5, SERPINA6, AFP, CAMK2N1, SCD, SERPINA1, AKR1C2, DMD, SFRP1, ENPP2, TSPAN7, PPP1R3C,
MPZL2, PEG3, PCLAF, CSTA, HMOX1, TMT1A, TYMS, GPC3, ANPEP, CLU, PAH, CEBPA, SPARC, FDFT1, FST, IPO13, PPL, RAD23B, AHSG, CLCA2, DKK3, BEX1, HMGCS1, AKR1B10, TMEM97,
SQLE, PDGFC, MAGED1, PTN

Gene list: BRD-K22096725_ALW-II-49-7_HEPG2_24_h_1.11_um
